# Vitro Modulation Biguanide Metformin GSE138789 1

Organism: Homo sapiens
Source: Enrichr library RNAseq Automatic GEO Signatures Human
Set type: genes differentially expressed between conditions of a GEO RNA-seq study

Up-regulated or higher (250):
ABCA13, ABI3BP, ABITRAM, ABL2, ABLIM1, ACO1, ADAM21, ADAMTS1, ADAT2, AFF1, AHNAK, AMPD3, ANKHD1, ANXA3, AOX1, AP3M1, APPL2, ARG2, ARHGAP8, ARHGEF28, ARMH4, ASAP1, ATP11B, ATP8B1, B4GALT6,
BAG2, BHLHE41, BLOC1S2, BMS1P13, BTN2A2, C12orf75, CAPN14, CCDC81, CCDC93, CCNB1IP1, CCND1, CCNG1, CD109, CD274, CD46, CD55, CDC14B, CDC42EP3, CDC50A, CDCP1, CES1P1, CFL2, CFLAR, CH17-258A22.4, CH17-472G23.4,
CHD2, CITED2, CLDN1, CLIC4, CLIP4, COL12A1, COXFA4L3, CPED1, CPM, CREB5, DENND10, DGKI, DIRC3, DLG1, DNAJC25-GNG10, DOP1B, DPY19L2P1, DRAM1, DRAM2, DSE, E2F7, ECI2, EEA1, ENTPD5, EPG5,
ERMP1, FAM241A, FGF2, FILIP1, FYRD1, FZD6, GALNT15, GIPC2, GLIPR1, GLRB, GREM1, GYG1, HACD4, HBEGF, HDAC9, HEATR5B, HIVEP1, HSD17B12, HSD17B6, ICAM1, IGFBP5, IKBIP, IKZF2, IL18, IL1A,
IL1B, IL1RAPL1, IL24, INPP4B, INTS8, IRS1, ITGA2, ITGA6, KCNMA1, KCNS1, KDM7A, KLF5, KLHL3, KLHL36, KRTAP2-3, KRTAP4-8, LAMA3, LAMC1, LAMC2, LEPROT, LGALS8, LTA4H, LYN, MACIR, MALT1,
MAMDC2, MAN2A1, MANBA, MAPRE2, MAST4, MEI4, METTL8, MGST1, MPP4, MTSS1, MX1, MYCT1, MYORG, NABP1, NAV3, NBPF8, NEDD4L, NFAT5, NFE2L3, NFYA, NHS, NHSL2, NLRP10, NOG, NOMO3,
NR2F2, NRP2, NTAN1, OCIAD2, ODAD2, OGA, OGFRL1, OGT, OPHN1, OSBPL1A, OSBPL3, OSBPL6, OTOGL, OVCH2, OXTR, PALM2AKAP2, PAM, PAPPA, PARP8, PCYOX1, PDE1C, PDGFC, PERP, PHF11, PPP1R3B,
PPT1, PRKAG2, PRRG1, PSTPIP2, PTGFR, RAB3B, RALA, RAPH1, RBMS3, RGMB, RGPD1, RGS10, RNF149, RP11-174O3.3, RP11-286N22.8, RP11-47I22.4, RP11-749H20.3, RPS6KA3, RSKR, SAMD4A, SAMD9, SDC4, SELENOI, SERPINA9, SERPINB7,
SFRP1, SGK1, SGPP1, SGTB, SH3BGRL2, SH3D19, SH3RF2, SLC28A3, SLC2A3, SLC35G1, SLC39A8, SLC5A3, SLC6A15, SLC8A1, SLC9A7, SNTB2, SNX24, SOX9, SRD5A1, SRGN, SSH2, STOM, STRADB, STX12, SVEP1,
TENT5A, TLR2, TM7SF3, TMEM126B, TMEM158, TMEM47, TMEM50B, TNFAIP3, TNFRSF10D, TOB1, TPBG, TRMT61B, TRNP1, TRPM7, TSC22D2, TTC39B, TTL, TUBE1, UCHL3, VCAM1, VPS13B, VXN, XPR1, ZFYVE9, ZNF81

Down-regulated or lower (250):
ABCA1, ACP5, ACSS1, ACTA2, ADAMTS15, ADORA2B, AFAP1L2, AL049829.1, ALKBH2, ALKBH5, ARHGEF19, ARRDC4, ATCAY, ATOH8, ATP6V0E2, BMERB1, BPI, C14orf132, C1orf216, C1QTNF6, C22orf46P, C3orf80, CACNA1B, CACNA1H, CAMK2N1,
CAMKV, CCDC102B, CCDC3, CDH11, CDHR1, CDKN2B, CEND1, CES1, CFH, CHST2, CKB, CLDN14, CLDN2, COQ8A, CPXM1, CRMP1, CRYL1, CXXC5, CYB561D2, CYGB, DACT1, DEPDC5, DFFB, DHRS7B, DHRS9,
DISP2, DLX1, DPF1, EDARADD, EFHD1, EFNA1, EFNB3, EHBP1L1, ELN, EPHB6, EXOC3L2, FABP3, FADS1, FADS2, FAM43A, FBXO16, FGB, FGGY, FICD, FOXRED1, FUOM, GABBR2, GAREM2, GAS7, GBX2,
GDF6, GLYCTK, GMPPB, GMPR, GNAO1, GPR162, GPR27, GPRIN1, GPS2, GPX7, GRID1, GSTT2B, H1-0, HES1, HEY1, HEY2, HEYL, HINT2, HIRIP3, HYKK, IGSF3, IL1R1, IL21R, ING4, INO80C,
IRAK3, IRF9, JAG1, KANK4, KCNIP3, KCNK3, KCNK6, KCNMB1, KCTD14, KCTD15, KCTD7, KIAA1755, KIF5C, KLF11, KRT18, KRT3, KRT7, KRT80, KRT8P12, LAMA4, LANCL2, LDHD, LGMN, LGR5, LIG1,
LNP1, LRRC15, LRRC20, LRRC32, LYPD1, MAB21L2, MAGEF1, MAPK8IP2, MDH1B, MDP1, MEDAG, MEGF6, MELTF, MMP1, MMP13, MSI1, MSTO1, MTUS1, MXD3, NAGK, NCBP2AS2, NCOA5, NEFH, NKAIN4, NPAS4,
NPRL2, NPTX1, NR2F1, NREP, NSMCE1, NTN4, NXT1, OLFM2, OLFML2A, ONECUT2, P2RX1, PAGR1, PALM3, PCDH18, PDE3A, PGBD5, PHYHD1, PIEZO2, PIM1, PIR, PITX2, PKNOX2, PLEKHG4B, PLP2, PODXL2,
PPBP, PPFIA3, PPIB, PREX1, PRKAB1, PRKCZ, PRRX1, PSMD13, PSMD4, PTGIS, PTPRH, RAI2, RASA4, RASD2, RASSF1, RBM23, RCL1, RIMS1, RIPK4, RND1, RNF121, RNF216P1, RP11-23J9.7, RP11-480I12.9, RPP25,
RUNX2, RUNX3, S100A2, SAMD11, SEMA5A, SEPTIN3, SEPTIN4, SERPINI1, SH2D3C, SHISA2, SIM2, SIPA1L2, SLC24A1, SLC38A3, SLC39A1, SLCO2A1, SNF8, SOX4, SP2, SPDYE15, SPDYE3, STK32B, SULF1, SYNDIG1, SYNGR3,
SYNM, TACC2, TAF12, TDRKH, TECTA, TLE6, TMEM132D, TMEM200B, TMEM63C, TNFRSF11A, TPI1P2, TPPP, TRBC2, TRIM62, TRIM9, TSPAN15, TSPAN33, TXNIP, UCN2, UNC13A, UPK1B, XKR5, ZFTA, ZNF48, ZNF608

Study: GSE138789
